Organism: Homo sapiens
Source: Enrichr library HDSigDB Human 2021
Set type: gene signatures collected for Huntington's disease research
Resource: https://www.hdinhd.org/

Genes (1901):
GLRX3, CDK7, WNT1, MNDA, LPAR4, KLK7, OFD1, NXF2, BNC1, H2BL1P, SLC6A3, RBM47, VKORC1, EIF2S3, AGPS, PDC, TNFRSF19, PIBF1, PDGFRA, SPTSSB, CNTRL, SLC9B2, CBFA2T3, CSMD1, TANK,
MSH3, AFF3, GLUL, FSTL1, ATF7IP2, KIF5B, ATP13A3, WLS, SPA17, CYP2C18, SCEL, LAMA4, ANKRA2, RNASE6, TSGA13, IL17RE, BCO1, EBF1, ENOPH1, SCRN3, RGMB, DOCK11, VRK1, RIOK3, ADAD1,
PBRM1, PLA2R1, SERPINB1, HYKK, MAK, RYR2, FHL2, TMX3, PSMD6, TRA2B, BECN1, ERG28, JPX, MTDH, PTCD3, DCAF8L2, CXCL1, DAPP1, NT5C2, FAM149A, CYP4V2, ALDH9A1, CYBB, RPGRIP1, SIK3,
SGIP1, RAB3A, ARHGAP28, STXBP2, CLYBL, ZDHHC20, SDR39U1, DUSP8, RNASE4, HOXA4, STAM2, DAP, BLVRA, NUBPL, DUOXA1, AK4, FLNC, MCM10, TDRKH, RND2, SMYD1, CSGALNACT2, CXCL9, LYPLAL1, GSTA3,
IL21, PCDHB16, SMS, GALT, SLC7A2, CEP295NL, SETX, LMAN1, MLKL, SPEG, COMMD10, PPARG, GRM5, CMSS1, CAPNS2, CYP1B1, PHYHIPL, ESCO1, DDC, SLC39A8, TICRR, TSPAN6, KRT16, YIF1A, PPIC,
PHF13, ZNF618, TENM1, ELP4, LSM1, IFI27, SHISA5, ZNF655, ENG, SIGLEC16, RPL17, LGALS3, P2RX4, PTMS, ZNF248, EBF3, LST1, MVK, BAALC, RBM18, PLEKHA8P1, TUBA4A, RIPK3, SERPINI1, ISG20,
ERN1, S100A1, CD300LF, MRTFB, MMD, ANG, ANTXR1, LRCH2, SAA3P, DIAPH2, CAPN6, BTBD1, EFEMP2, HLA-DQB1, TXNDC15, XRCC4, BNIP3L, PITPNA, HIBADH, DCLK1, UBA6, SLC38A10, SEMA3C, CLP1, UGT2B7,
RBP3, FANCD2, TNFRSF11B, IFI44L, GBP4, PDE1C, DPH1, DENND4A, LRRTM1, TEP1, GIMAP6, CD302, MIPOL1, HMGN1, GALNT13, CDK12, RALGAPB, FGF14, TMEM97, SLC25A17, PLXNA4, TNFRSF11A, ADM, NTAN1, NNT,
UTY, FBXL21P, CGNL1, RSKR, RNF144A, BCL2A1, NUP214, MRC2, SLC12A6, LMNTD1, ADGRB3, C2CD5, CCL17, MYL4, FERMT2, PRTG, DIO2, ARSB, LGALS9B, CACNG2, LHX4, AIRN, C1QTNF12, SYCE3, TSLP,
PDLIM4, PFKFB1, HERC6, MANSC1, NEFL, VWA5A, DPH6, EIF4E3, BDH2, FLI1, CYSLTR1, BCL7C, UBASH3A, DTD1, CD300LD, AARD, FBXW12, SYCP3, FAM24B, SLC23A1, WDR4, MIMS2, EGR2, RNH1, ARAP3,
LUC7L2, CRCT1, TAF5L, CYP3A43, CRYL1, NXF2B, BRDT, H4C1, NQO1, KRTAP4-12, SEMA3B, TLCD3A, SPPL2A, ACADM, AP3B1, HARBI1, LMOD3, HEMK2, NDUFA7, PPIF, CCDC18, CRIP1, TRMT6, SQOR, TCF24,
IFITM5, SPATA17, ADGRG6, AZIN2, PTGES, TRIB1, PTPRD, IFITM3, S100G, MYL7, CACUL1, GLA, THSD7A, GNB4, RMDN2, ATP6AP1, H2AC18, CSTF2, RS1, ULBP1, TYR, TMIE, TMEM254, PSCA, APLP2,
CA9, RCN3, TRPC4, HS3ST1, GLIPR1, FAM13C, S100A16, GPR20, TMEM219, ITGB7, ARHGAP29, PHACTR1, CRK, CUZD1, RHOJ, NSG1, ST6GALNAC2, GLIS3, H2AC20, CTHRC1, PDK3, FGF1, PHKA2, SLC22A5, CTSH,
ARMCX3, YPEL1, ST8SIA1, PCCB, PKD2, SCD, ATRAID, DNAJC17, GUCA1ANB-GUCA1A, SMC1B, ULBP3, ENPP1, STAT5A, SLC5A4, STK39, CLN3, FILIP1L, MR1, WDR20, HOXB2, LRP2, ENPEP, PET100, ELAVL4, IL6,
PIGP, KCNMA1, RABEPK, DIDO1, MAPRE1, MTERF1, TMTC4, AGTR2, NT5DC1, FRK, OGN, CYP11B1, PSMG1, LPL, HPSE, AEBP2, TMEM178B, UBE2A, EIF2AK3, ADD3, MYLK3, CA12, USP41P, RBM27, RBMS3,
UGT1A1, LCP1, TGFBR3, TINAGL1, ALDH1L1, PON3, IL1RAP, RNASET2, PRR5L, TAPBP, MMP2, SLFN11, ABHD12, ZBTB4, ECD, ARG2, TM7SF3, SCML2, GATA6, FIRRE, ATXN10, NYNRIN, SERPINA12, ZNF182, CCDC73,
SNX7, FKBP1A, NFKBID, UGGT2, ARSK, TGOLN2, KDM5C, NECTIN3, SYTL4, MCEMP1, HBS1L, FBLN5, UGT1A4, PYGO1, RCN1, IL2, EXT2, MAPK6, USP18, PSME2, PTPA, RALY, PRSS55, MATR3, WASL,
KLF5, IRAK4, MAD2L1, MAMDC2, EIF1AX, DUSP6, ART3, AGTPBP1, PIGN, GUCA1A, RAB11FIP4, BMERB1, ACAD10, BTN1A1, RDH16, NAAA, CASP4, AMPD3, URM1, OASL, IFI44, PAIP2B, RNF43, NDUFS5, BCAS3,
NKAIN4, IAPP, KMT5B, LECT2, PTPRG, OAS1, SRPX2, EGFLAM, FAM114A1, HLA-DQB2, RGS4, SCARF2, EPB41, ARMCX2, SKIL, DCN, ELOVL6, GBP3, FOXJ3, TBC1D8B, F2RL1, ELF1, TVP23A, KCNK5, ABCB10,
GLCCI1, CCL15, NENF, GJB2, GSTA1, RORA, ETS2, SLC22A15, PILRB, KGD4, RNASEL, COL5A2, GPNMB, PROS1, SLC18A1, CCDC93, TMEM160, BCKDHB, GPR152, HGF, SLC1A2, CDKL2, ERC1, BCL7A, TOMM70,
TRDMT1, HOMER1, MOSPD3, SMARCA2, RAD18, PYHIN1, H2BC5, PCP4, GALNT1, SPATA6L, MASTL, FUNDC1, COA5, SIDT1, FAM124B, FIGN, ULK2, FCN2, CX3CR1, CES5A, MS4A6A, SLC35F1, TRIM25, TCEAL1, H4C11,
MGP, PTX3, LMO2, ARHGAP42, CYP2C19, ARCN1, CAMK2D, NRXN3, SASH1, MED14, UBL4A, DCAF8L1, KRT33A, MTMR9, ENO4, CLVS1, MGARP, SIGLEC11, UXS1, PRPS1, PDCD1LG2, NKAPD1, CCL13, PTGIS, MEG8,
FBXL17, DMKN, EDARADD, STAT3, WSB1, SLC35D2, NMI, KYAT1, DPPA5, OMD, UBXN6, ZIC3, TMEM267, PPT1, HEBP2, HOXA1, PTPRCAP, EIF2S1, FBXL7, TASP1, HSPA4, NLRP14, TNFAIP1, CLEC4A, DNAJA4,
SRI, GBP2, GNL3L, TLR4, RALGAPA1, CCDC69, TMF1, ARHGAP9, HYI, SYDE2, ACADSB, CAVIN2, TMEM106A, SEMA3D, NT5DC2, EDA, GABRB1, GABARAPL2, LGALS8, RPRD2, RSPO3, STK31, REP15, GBP7, DERA,
SELP, OCRL, EYA4, KRR1, ADAMTS15, TRAF6, DBX2, ESRP1, IRAK3, TAC3, IGF2BP3, ITGB1, PAIP1, SLC75A1, ACAT1, MUSTN1, ITGBL1, GAPVD1, CD36, PSMB10, SMCO2, DSC2, LAGE3, SLC35D4, NOCT,
EXOC3L4, TLCD2, PARP6, FAM227B, GHR, MKKS, RBPMS, QSOX1, SHTN1, HADHB, CCNE1, ZMAT4, IL2RA, MTPN, CCDC177, TCEANC, MGAM, AKR1C1, GGCT, CYP2R1, ARL6IP6, PPP3CB, CD38, POPDC1, CRABP2,
CLEC4C, PLAU, MYO1C, APOL3, GKN3P, LY75, TMOD3, CFAP61, ADGRA1, AGR2, KRT18, NAA35, AKR1B1, FKBP14, HNF4A, BCL3, D2HGDH, FOXP2, CTPS2, STAT2, CYP51A1, HOXA3, ITGA9, ERGIC3, ENPP2,
OASL2P, IDH1, UBOX5, AK4P3, MC2R, CDC42, TCFL5, H4C13, SLA2, SLC46A1, WDR81, NPR3, SIAE, HIGD1C, RPS15A, IFI27L1, CISD2, IFITM2, TTC28, EVI2B, SH2D1B, NPEPL1, PLSCR1, RANGRF, NSD1,
DCX, LIF, GRHL2, ARL14EP, ICOSLG, RAMP3, BABAM2, GULP1, PRKCB, IPO8, DNAJC19, STYX, UGT2B10, DGAT2, VTCN1, PRPF6, EDN2, NAMPT, TBC1D7, CCN3, CD160, PTK6, ADAM10, MED12L, SOCS4,
TTC29, HS6ST2, SERPINB3, HABP4, SVIP, M6PR, SHQ1, FABP3, SFXN5, TLE6, CMAHP, RPH3AL, FDX1, TSC22D2, TOMM20L, MGST1, SELENOM, SEMA3E, CYCTP, FOXA1, MTHFS, TRIM36, RUNX1, STAMBPL1, FCGRT,
GIP, SCPEP1, CSRP1, FETUB, MFAP5, DNAJB6, H3C13, MPV17L, GUSB, H4C12, SYT13, DLC1, NSDHL, SACS, MAF, CACNA2D3, EML6, STOX2, UNC119, XRN2, LRRC17, PHF20, SEL1L2, FOXN1, SNORD123,
CFAP91, ZPBP2, DHDH, DBN1, CSRNP1, DNMT3L, GKN2, GPD2, BTBD8, DDAH1, CSNK2A3, TLK2, DDR2, H4C4, IL1RN, PAOX, SYCE2, UGT2B28, MYH10, MYG1, EVI2A, PIAS1, LY75-CD302, CACNG6, IL6ST,
THBS2, FAM24A, SMPX, SOX7, ADAM20, FKBP1C, PRSS22, PDZD11, CAGE1, RANBP3L, SOCS2, CMC1, SPINK2, MPG, TBXT, DYNC1I2, CHD3, PPBP, PARD6B, NEURL1, WNT10A, ANGPTL4, WNT10B, SCARF1, SLURP1,
UXT, GABARAPL1, LPCAT2, DNAJB4, TMT1A, RSBN1, KRT13, CKAP5, LOXL4, TMEM71, H3C2, BCAP29, FRAS1, SYK, APH1B, SPAG9, CCL4L1, RAD54B, LCE3C, ZDBF2, AIDA, SGPL1, CXCL16, TCAF2, SOD2,
IL13RA1, TDRD12, RRAD, FNDC3A, SLC1A3, LARS2, KCNJ3, SLC16A4, TNFAIP6, YWHAE, IFIH1, EIF2AK2, CD93, FAP, AKR1D1, CNR1, VAMP8, KCTD4, PLCE1, CTNND2, LIMD2, G6PD, MYO5C, RILP, WT1,
STEEP1, C1QTNF3, ADAMTS5, KICS2, COLEC10, IFIT3, RNF128, SLC25A53, LTBP1, TIMP2, SFXN1, TMEM106B, DNM2, SDK2, FBXO4, STARD6, ACSL1, SUSD5, OSBPL9, IFI27L2, ALG14, TMEM131L, PYGL, METAP1D, RNLS,
CCNB2, CGAS, ATP9A, IGFBP3, MIXL1, PDK1, STAU2, CDC26, SLFN12, SERPINB4, PRSS35, TFPI, ISG15, MTCH2, TMEM117, EMC10, MAOA, MRGPRX2, HEBP1, GNA13, CARD10, KRT80, CLTRN, H2BC11, DHTKD1,
WWP2, ITPRIPL2, COPG2, ATR, SUMF1, RASL12, PHF7, DYNLRB2, ADARB2, FYTTD1, SLC43A3, WDR87, NDRG1, NINJ1, CCL8, PRM1, ETFRF1, NEPNP, MEP1A, OAZ3, SLC22A9, UGT2B11, USP40, NASP, ALMS1,
CDC50CP, TPMT, CPQ, HMGB3, FN1, TCP11X2, HSD17B10, FGF21, PHACTR4, CLDN2, HDHD2, SRPX, RBP2, AMDHD1, SECTM1, H2BC6, USP9Y, RCN2, ACKR3, LYVE1, GCHFR, ATF2, HCCS, GLRX2, WWOX,
SLC22A25, TMEM18, TMEM35B, NQO2, VTI1A, TMPRSS11D, TIMP4, WDR31, IL4, UGT1A5, H4C16, HMGCS1, EREG, MAP1LC3A, MTF1, TMEFF1, SH2D1A, MYO5A, EXOC6, TGFBR2, CCL11, CCL4, H3C15, CD55, NXT2,
EPS8L2, CRTAP, MYO1B, TCP11L2, LCA5, RRBP1, GFPT2, TSPAN13, ANGPTL1, VPS35L, ST3GAL6, LEPROT, CHRNA3, RHBDF2, DGKE, FYB1, ABCG2, AEBP1, RBP4, FABP4, PRL, PRPF8, DDRGK1, CFH, EMILIN2,
GUF1, LGALS9C, EMP1, CYP11B2, TEX13B, SURF4, AK5, ARHGDIG, HDAC1, RASGRF2, FAM120C, KCNJ15, POPDC3, KLF6, SYAP1, GIMAP5, ZPBP, FCN1, OTULINL, H2BC10, NUSAP1, TCAF2C, DDO, ATL3, CRTAM,
BEND6, SORBS1, STAP2, NMNAT3, GAST, NNMT, FMN1, TMC1, H4C5, EFR3B, GP1BB, AKR1C3, CES2, STXBP4, FKBP7, GSTA2, IFIT1, LRRC59, SLC16A1, AKR1C2, VSTM5, KCND1, PHACTR2, PHYKPL, PIRT,
LATS2, DDX42, RFLNB, PRXL2C, CT55, PAFAH1B3, TMED5, COQ7, CXCL10, NID2, UTP15, LGALS9, SPCS3, SFMBT2, MS4A1, CCDC125, NXPE2, KANSL2, HSPA1B, CCL5, KCNS2, RNF125, GALNT3, ECI2, OR51E2,
VWA1, ABCA5, CPSF4L, AURKA, NSG2, TDRD7, NGLY1, H4C6, PIGS, TMEM60, UGT1A8, EGFL7, NPAS3, GFPT1, VPS25, PRLR, RPS6, TBX15, ERCC6L2, SIM2, ABCC3, GPX3, CCDC138, GPR87, CBLB,
METTL5, VAX2, TRPM7, IL31RA, SRD5A3, AMDHD2, PHPT1, USP9X, KCNIP3, SCAI, NUP188, NDUFV3, CASP12, SNAI2, PLAUR, FAM171B, CYP2C9, DOP1B, FBLN1, PRKAR2A, AKAP4, LRRC23, MYH1, SLTM, PLP1,
KRTAP4-11, KIF11, TNFAIP3, ERAP1, UGT1A7, ZNF503, CXCL2, UGT1A3, LTBR, GABRA2, FANCD2OS, CCL2, CDKAL1, CALD1, SCN3A, SMARCA1, MSLN, NUCB2, MOGAT2, SKAP2, THBD, KYAT3, MANEAL, GYPE, IRX2,
SLFN13, EFHD2, HAVCR1, SUGCT, MCF2L, MAST4, GPC4, MYT1L, MAP2K6, ME2, AFP, SLC37A1, BEX4, KTN1, ANK2, H4C14, GNAT2, EDNRB, ETF1, CTSB, CELF4, ENOX1, EPCAM, TTN, RTP4,
DDX25, UVSSA, SDE2, LGI1, POLDIP2, SSTR4, NTM, H3C14, CPNE8, MAFF, PLPP1, MOCOS, PDLIM7, IFITM1, TMEM140, HEATR3, ACADL, HOXA5, FIBP, LIMS1, CLRN3, GYPC, CCDC30, C1R, TNFSF11,
DTD2, ACP1, TMEM123, PI4KA, CEP57L1, PDE4D, STEAP3, TTC12, EBPL, STAT6, SBSN, ARHGAP12, SLC39A3, DUSP5, MYCBP2, H2BC8, DDIT4L, SUB1, CALCRL, PPP3CC, FGF12, CABLES1, GSTA5, HIC1, ARHGAP18,
SACK1G, AKR1C4, ABI3BP, ECE1, MEDAG, HAUS1, EHF, MEIOC, LMBR1, PGAP2, NIPSNAP2, PDHB, ING5, FGD4, GSAP, H2BC4, UGT1A6, H4C8, ME1, DOCK5, P2RX7, CREB5, HIF3A, HAS1, RNF130,
HELZ2, DNAJC2, CDADC1, DSG2, MND1, HSD17B11, PROCR, UBE2E2, BPIFB3, IER3, CHM, THAP12, IFT43, SEPTIN7, CCDC127, CRYZL1, MYLK4, CUL4B, LCE3E, LOXL2, FCRLA, SP140L, CUL5, NRIP2, MRGPRX3,
ELOVL7, VNN1, CTNNA1, RSPO2, STT3B, H4C2, EIF2S3B, RC3H2, MTM1, DYNLT2, TAGLN2, SULF1, CDO1, DRD1, KLF2, GRB10, DUSP19, TMPO, ADORA3, GMFB, ZC3H8, MICU2, ACYP2, SLC13A1, ADAP2,
RGCC, KCNS3, PTN, CLDN10, NR2E1, ZC3HAV1, PANK2, REEP5, H2BC7, KRTAP4-3, INSRR, ZBTB10, FOXC1, ERMARD, ECHDC3, JUN, STRBP, NRG4, KDM5D, PAPSS2, VAMP5, CPED1, GML, GM2A, IL33R,
WNT6, BGN, PHLDA2, RABAC1, MECOM, SYNE1, UGT1A10, BIRC3, ARID2, DRAM1, NUDT8, ATP8B3, ITIH5, CABP4, TEX52, HHAT, NADK2, IKBKB, HOPX, PLEKHB2, INA, CDK5, CIRSR, NAP1L3, NIPAL1,
NUP160, BOLA3, WDR1, SATB1, PCOLCE, CAT, MBLAC2, ALX1, PIK3C2A, ARHGDIB, UCP2, SLC22A10, APOL2, ATRX, LZTFL1, PRKN, KCNA4, PLEKHA4, NMU, F13A1, FGF9, NUCKS1, H4C15, VPS53, RSU1,
LPP, KRT28, CHST14, ALDOA, FAM169A, CHN1, NDFIP1, CNPY1, SNX2, IFT20, FAR1, CERKL, GLOD4, KDM6A, COQ2, TFRC, LCE3A, PHF11, ATP6V1A, PRKCQ, IGHM, PRAF2, PHYH, TGFBI, GOLGA1,
FBN2, STMP1, SLC25A24, UGT2B17, SLC25A20, PLET1, HLA-DMB, SAA2, CCNB1, SPO11, TENT5B, TMEM141, NRF1, SELENOP, ZNF326, SPAM1, ULBP2, SRGN, MBOAT1, ITGB2, C3, H1-2, SDC2, RAB20, SAA1,
NTS, SEPTIN6, COL6A3, RUNX1T1, PLEKHG1, DUSP2, GP5, TMLHE, CLIP4, CATSPERD, COL1A2, CCNY, CYB561, MSANTD3-TMEFF1, COG1, RAB3IL1, CCL4L2, CMPK1, PNPT1, TNNC2, SGTB, FNIP1, PJA1, ASAH2, ALKBH3,
IRGM, NUDT1, H2AC19, SLFN5, SLAMF6, THRAP3, ARL2BP, ALOX12B, HS3ST3A1, GMDS, URB1, LAMP5, CLEC1A, DPT, PGM1, ANXA6, SDC4, VEPH1, MAP4, MMP24, MTF2, ABCA9, EIF4G2, MIR670HG, HOMER2,
TRIQK, LCE3D, MAN2A1, CD59, CCDC83, H4C3, CDK13, PTGS2, CLCN5, COPZ2, GNPDA2, KRTAP4-7, BCL11B, UGT2B15, DNAJC15, SRSF2, METTL2A, TMEM205, EGR3, TCF25, SH3KBP1, ADH7, H4C9, ZG16, ALDH3B2,
FKBP9, RAB11FIP2, MED1, KLHL5, PGK1, ROPN1L, SSB, NOSTRIN, POLH, P2RY12, ASB4, CCL23, SLC39A4, ADGRV1, CCL7, TNFRSF1B, DMRTB1, ATRNL1, OSGEP, RBKS, NR6A1, MRGPRX4, ANKRD33B, PTGFR, RABGAP1L,
CDC14B, PRICKLE1, DDX4, FAHD2A, GFRA2, KLK6, COL6A2, CDH17, LRMDA, MANBA, MAP3K7CL, WDR33, NFATC2, ACOT9, ADGRG2, ABCA1, PRKD1, PLEKHA8, PAPPA, YIPF6, ZIC1, MPPED2, EBNA1BP2, COL6A1, TRIM34,
APOL4, LY6E, MCMBP, OMG, CCBE1, WNT11, GPC3, C3AR1, ALDH3B1, RLIM, RHOA, ITK, SLC38A4, DPEP1, GABARAPL3, FMO2, USP26, ARHGEF28, RPL24, MMP8, FAM3C, CDYL2, CMTM7, MBTD1, ERC2,
KRTAP4-6, ENPP3, CDC14C, FAHD2B, ANKRD22, DLL1, MRPL48, IL13RA2, DNM3, ERLEC1, NT5E, SMC6, KCNAB1, CETN3, MRC1, SAMD9L, METTL2B, SP100, CFAP65, STX3, ADK, CBX1, GRK4, ATF3, NFKBIZ,
BRAF, ZIC4, SVEP1, CDKN3, C1D, GKAP1, HTR1F, SOX9, JARID2, ZCCHC10, CENPP, CAVIN1, SLC60A2, ALDOC, ALG13, APP, CXCL3, SLC25A1, REC114, MICU3, CMTM2, TNFSF8, UNC5C, ZBED5, FGF7,
ACER3, RPA1, EID3, SRSF6, PARP14, EBF2, CYP3A5, HSPA1A, CARMIL1, DNAH6, GAS2, GYPB, SLC16A10, PPDPF, GPX7, PARP12, GASK1B, RYBP, VCF1, DACH2, CREG1, SHISA2, PRKAG3, APOA4, GSTO2,
RBFOX1, DHRS3, CHCHD6, SP140, STAP1, LHPP, PDE1A, MS4A6E, DDN, CSF2RB, BICC1, HEXB, APLP1, ASPN, TRAF1, BAG3, NF1, GALNT12, TERB2, ZNF318, NSMCE2, SPTBN1, MKRN4P, CLEC2D, IL15RA,
ATP6V0A1, SLC17A6, ERICH2, LOX, ASPH, FLRT2, FAM241A, DTL, LOXL1, CD248, SPMIP10, FBLN2, CTSV, SCN2A, TANC2, TIMCC, TMEM87B, COL22A1, TFF2, ITPR2, IDE, GPAT3, HAPLN1, CSNK2A1, AMBRA1,
GYPA, PHEX, PLAGL1, DECR1, TCN2, ANKRD1, PLAC1, VIPAS39, HS3ST3B1, CD7, SRCAP, RSAD2, TNFRSF9, HOXA2, UGT1A9, ATG10, PAX9, VOPP1, IRX3, GRPR, ITIH3, CTSL, MTOR, MMP19, HSD17B3,
CASP5, KIF18A, H2BC13, RSPH3, CGREF1, GSPT1, SNHG3, ACSL4, CLDN34, ANO1, FOXO3, PIR, TCF12, MYH11, MEST, MEX3C, MARVELD2, CPN1, TRNP1, ALOX12, MGST2, CCN5, TNFAIP2, ANKRD31, SAT2,
DSP, RMDN1, CIRBP, GLRX, APOL1, NDNF, CREB3L3, HSPA14, CYP4A22, BACH1, ELMOD2, SLC22A3, SUCLA2, DNAAF9, UBE2V2, KRTAP4-5, ZNF106, GPR4, FBP2, H2BC21, UGT2B4, CNKSR2, GBP1, SIN3B, GNRHR,
CYP4A11, CCNO, GDF15, SLC35D3, MEIS1, TOP2A, LYRM9, RET, EMB, DOCK7, SLPI, HORMAD2, PPP2R5C, CAST, MAPK8IP2, PCTP, LTF, SGPP1, DCAF17, AK2, CECR2, IL18, PLAC9, SIGLEC10, NT5C3A,
CABYR, RDH10, FAM229B, ASB11, ATG7, KNG1, ITIH2, MEG3, NXPE4, MKRN1, ALDH2, FIGNL1, MPHOSPH9, REL, SLFN12L, GREB1L, PSAPL1, ITCH, VEGFD, PAX4, ASZ1, CD14, SPDYA, FXN, OAT,
IFIT1B, IGFBP6, TARDBP, FSTL3, HNF1B, XAF1, SYNC, TOX, SPATA24, PTGR2, ANXA7, RNF39, DHRS2, SPACA4, NDFIP2, SNAP29, NAA30, LCE3B, SNAI1, KRCC1, IL10RA, NSUN3, VILL, PLA1A, DNAH8,
GAD1, INCA1, POU3F1, BRCA1, EPB41L5, ELL3, MAPK14, NLK, SLC28A2, MME, PSME1, PAWR, RABGAP1, EIF1AY, PTEN, SERPINB9, GMFG, SMIM14, NFE2L3, LAMP2, NIBAN1, PEX7, ZC2HC1A, DBIL5P, OSMR,
EVC

Gene list: Genes Up-Regulated In STHdhQ7/Q7 Vs STHdhQ111/Q111 Cells Upon Heat Shock GSE38001
Study: GSE38001
